# CPC010 A549 6H-itavastatin ca-10.0

Organism: Homo sapiens
Source: Enrichr library LINCS L1000 Chem Pert
Set type: genes differentially expressed after treatment with a drug or compound
Resource: https://clue.io/

Up-regulated or higher (90):
CD47, GGCX, ZNF83, PTPN12, ARID3B, SMAD3, BMP3, AAGAB, KIF22, PDE4DIP, KDM4A, JAG1, ATP8B2, ENTPD4, IL12A, PRDM2, SMC3, POLR1C, TAF7L, PRPF18, IPPK, ITGA2B, MVB12B, BRD3OS, AP1S1,
ZNF821, NR4A1, UBE2C, TG, KIF18B, KRT31, HMBS, APOOL, DYRK2, INF2, PHC1, PSMB5, ITGA4, ZNF10, HTR2C, IVD, IFT81, TAPBPL, NR2E3, MARS1, PLA2G2E, CALCRL, DBP, PVALB, APAF1,
TAOK1, HTR3A, TIMM9, NRG1, YRDC, NOP14-AS1, GPC4, ABHD6, KRT38, PIK3R4, KAZN, DLGAP2, PSG3, APOE, ZSCAN18, DDB2, TPI1, LCN2, IFNA2, DICER1, IGFBP1, NRF1, HOMER2, HSPG2, MACF1,
PRMT2, INPP5B, NRP1, PVR, KNL1, AICDA, ZSCAN2, PPIA, ETAA1, INHBE, TWF2, LHX1, VIPAS39, DLEC1, SEC63

Down-regulated or lower (78):
ABHD6, ABR, ACKR1, ADCY2, ADM, AGK, AK2, AP1S2, ARRB2, ASIC2, ATF4, ATP2C1, ATP5MJ, ATP6V1C1, BAHCC1, BCL7A, BECN1, BEND5, BHMT2, C11orf71, CACNA1I, CACNB1, CASP6, CCL5, CD58,
CDK19, CHRNA3, CHRNG, CLN5, CNKSR1, CPS1, CRADD, CSF2RA, CXCR1, CXCR3, DENND1C, DKFZP434A062, DNAL4, DTX2, DYRK1B, EFCAB11, EHMT1, ELAVL4, EPAS1, EXOC6B, FAM222B, FDFT1, FPR3, FRZB, GALNT1,
GDI2, GNG5, GRB7, GRM1, GTF2E2, GTF2F1, GTPBP1, GYPA, HARS1, HEATR1, HS6ST1, IGFBP3, IPO13, KIF2C, MAPKBP1, MISP, NALF2, NOC2L, NRAS, OTUB1, PLEKHH3, PPIL2, PYGL, RAC2, RAI14,
RPAP1, UFM1, XBP1
